Organism: Homo sapiens
Source: Enrichr library Sciplex Drug Perturbation Signatures 2025
Set type: genes differentially expressed after treatment with a drug or compound
Resource: https://jaspar.elixir.no/

Up-regulated or higher (500):
ABI2, ABL1, ACIN1, ACOT7, ACSL3, ACTN1, ACTR2, ADCY9, AFTPH, AGPAT5, AKAP8L, AKAP9, AKR1C2, AKT1, ANLN, ANP32A, AP1S3, AP2M1, APPBP2, APRT, ARHGAP10, ARHGDIA, ARL3, ARL6IP1, ARPC3,
ASPM, ASTN2, ATG7, ATOSA, ATP13A2, ATP2C1, ATP5F1D, ATP5MJ, ATP6V0D1, ATXN1, ATXN2, ATXN3, AURKA, AUTS2, AVL9, AXIN1, BBLN, BBX, BCAM, BCAS2, BCAS3, BCL2, BEX3, BIRC6, BMPR2,
BSG, BTN3A3, BUD23, CALCR, CALM2, CALR, CALU, CAPN1, CAPNS1, CARM1, CBR4, CCDC125, CCDC47, CCNB1, CCND1, CCNI, CCNT1, CCT7, CD63, CDC25B, CDC73, CDIPT, CDK19, CELF1, CENPX,
CERS6, CHCHD3, CLDN3, CLOCK, CLTC, CMBL, COBLL1, COL4A5, COPB1, COX4I1, COX6A1, COX6B1, COX7A2, COX8A, CPNE3, CPPED1, CPT1A, CRK, CSDE1, CST3, CTNNA3, CTSD, CTTNBP2NL, CUL5, CYB5R1,
CYBA, DCP1A, DCTN2, DDOST, DDRGK1, DHCR7, DIAPH1, DNAJC7, DNM1L, DNM2, DOCK4, DOCK5, DOCK6, DYNC1LI2, DYNLL2, EDC3, EDF1, EEF1A2, EGLN1, EIF3H, EIF4E2, EIF4G2, EIF5AL1, ELOB, ELOVL6,
ELP2, ELP4, ENO1, ENOSF1, EPB41L1, EPCAM, EPHX1, EPS15L1, ERBB4, ERC1, ERGIC1, ERGIC3, ESYT1, EXOC4, EZH2, FAM174B, FASN, FGF13, FHIT, FOXN3, FTL, FTO, FUS, FUT8, FXYD3,
GABPB1, GALK1, GALNT10, GALNT6, GAPDH, GART, GATAD2B, GIGYF2, GINM1, GIPC1, GK5, GNA14, GNAI2, GNB2, GOLGA3, GOLGB1, GOPC, GRINA, GRSF1, GSE1, GTF3C2, H1-10, H2AX, HADHB, HARS1,
HAUS6, HDGF, HDLBP, HECTD1, HELZ, HIP1, HNRNPF, HNRNPUL1, HRNR, HSP90AB1, HSPA8, HSPB1, HYOU1, IGSF3, IL17RA, INIP, IP6K1, IPO4, IRF2BPL, ITGB4, ITGB5, ITPK1, ITPR3, ITSN2, JPT1,
KARS1, KAZN, KCNK15, KCNMA1, KLHL22, KRT18, KRT19, KRT8, LAMP2, LDHA, LGALS3BP, LIMD1, LIMS1, LLGL2, LMBR1, LMX1B, LOC112694756, LRP10, LRRC41, LY6E, MACF1, MADD, MALRD1, MAML3, MAP3K2,
MAX, MBD5, MBOAT7, MCC, MCL1, MED13, MEPCE, MKLN1, MLEC, MNAT1, MPHOSPH9, MRPL13, MRPL57, MRPS18B, MRPS25, MRTFB, MTCH2, MTMR3, MYL6, MYO1E, MYO5C, MYOF, MZT2A, N4BP2L2, NAA25,
NAA50, NALF1, NDFIP1, NDUFB1, NDUFB4, NDUFS5, NDUFS8, NDUFV3, NEDD8, NHERF1, NHP2, NME1, NPLOC4, NQO1, NRP1, NUP210L, NUSAP1, NVL, OSBPL9, P4HB, PAK4, PCDHB16, PCED1B, PCLO, PCYOX1,
PDZRN3, PFKP, PGRMC1, PHAX, PHB2, PHGDH, PHIP, PHKG2, PIK3C2A, PIK3CB, PITPNA, PITPNC1, PKM, PLD3, PLIN4, PLXDC2, PLXNB2, POLG2, POTEF, PPDPF, PPM1D, PPM1E, PPP1CA, PPP1R12A, PPP2R5E,
PRDX1, PREX1, PRKAR2A, PRKCSH, PRPF3, PRPF8, PRPSAP1, PRSS8, PSEN1, PSMD1, PSMD4, PSPC1, PTDSS1, PTOV1, PTPN1, PTPRF, QARS1, RAB18, RAB1A, RAB25, RAB2A, RABGAP1, RABL6, RAD51C, RBL2,
RBMX, RCC1, REEP5, RGS3, RHOBTB3, RHOD, RMND5A, RNF121, RNF38, RNFT2, ROBO1, ROCK2, RPL10A, RPL12, RPL15, RPL18, RPL26, RPL27A, RPL28, RPL30, RPL31, RPL32, RPL35, RPL37, RPL37A,
RPL38, RPL39, RPL4, RPL7A, RPLP0, RPLP1, RPS10, RPS11, RPS14, RPS15, RPS16, RPS17, RPS18, RPS19, RPS21, RPS27, RPS27A, RPS29, RPS3, RPS4X, RPS5, RPS6KB1, RPS9, RRP36, RSBN1L,
RSL24D1, S100A11, SAMD12, SCD, SEC11A, SEC13, SEC16A, SEPTIN6, SEPTIN9, SERF2, SERP1, SERPINA3, SET, SETDB1, SF3A2, SH3BP5, SIL1, SKIL, SLC12A9, SLC24A3, SLC25A1, SLC25A42, SLC35F5, SLC37A1, SLC39A11,
SLC3A2, SLC44A2, SLC4A7, SMAD3, SMG7, SMURF1, SMYD3, SNX29, SPCS1, SPECC1, SPPL2A, SPPL3, SPSB1, SREBF2, SRFBP1, SRPK2, SSBP3, SSR2, SSR4, STAG2, STAM2, STAU1, STIP1, STT3B, SUMF2,
SUN1, SURF4, SYNGAP1, SYNGR2, SYNJ2, TACSTD2, TEAD1, TET3, TFF1, TFF3, THEM6, THRB, THSD4, TIMP1, TMEM223, TNKS2, TOB1, TPD52L1, TPI1, TRAP1, TRIM25, TRIM28, TRIM33, TRIM44, TRIP11,
TRPC4AP, TSC22D2, TSR1, TTC3, TUBA1B, TUBD1, TUBGCP4, TXN2, TYW1, UBA52, UBC, UBE2E1, UBE2E2, UBE2E3, UBE2M, UBE4A, UBL4A, UBQLN1, UBR3, UBTF, UBXN2A, UQCRC1, UQCRH, USP32, USP36,
VEZF1, VPS4A, VPS72, WDR20, WDR26, WDR5, WIPF1, WWC1, XBP1, XPO4, XPO6, XRCC5, XXYLT1, YIPF5, YME1L1, YTHDF1, YWHAB, YWHAE, ZBTB38, ZDHHC12, ZDHHC20, ZER1, ZFAND3, ZMYND8, ZNF703

Down-regulated or lower (500):
ABAT, ACACA, ACBD6, ACTG1, ADGRG6, ADIPOR2, ADNP, AFF4, AGR3, AK1, AKAP13, ALCAM, ANAPC5, ANK3, ANKIB1, ANKLE2, ANKRD11, ANKRD28, ANKRD36C, ANKS1A, ANKS1B, AP1G1, AP3D1, APBB2, AREG,
ARF1, ARFGEF3, ARFIP1, ARHGAP17, ARHGAP32, ARHGEF12, ARID5B, ARIH1, ARL15, ARMC9, ATAD2, ATP1B1, ATP2B1, ATP8B1, ATP9A, ATRX, BAZ1B, BAZ2B, BCAS1, BCAS4, BCLAF1, BDP1, BICDL1, BICRAL, BLTP2,
BMERB1, BMP7, BMPR1A, BRAF, BRCA1, BRIP1, CACNA1D, CACNG4, CAMK1D, CAMSAP2, CAPN7, CAPN8, CARHSP1, CASK, CBFB, CCAR1, CCDC170, CCDC57, CCSER1, CD9, CDCA4, CDK6, CDV3, CDYL, CEMIP2,
CENPF, CEP128, CEP350, CFAP44, CGN, CHD1, CHD6, CHD7, CHURC1, CLASP1, CLIC4, CLIP1, CLSTN1, CNKSR3, COG5, COMMD10, COP1, COPE, CREB1, CREBZF, CRYBG1, CTCF, CTNND2, CYP20A1, CYRIB,
DCAF7, DCDC2, DENND1B, DENR, DGKH, DIDO1, DLG1, DLG5, DMXL1, DNMT1, DOP1B, DSPP, DTNA, DUSP16, DYNC1H1, EEIG1, EEIG2, EHBP1, EIF4B, EIF4G3, ELF2, ELOF1, EMCN, EPHB4, EPS8,
ERBB3, ERBIN, ERRFI1, ESR1, ESRP1, EVI5, EVL, EZR, FAM193A, FANCI, FBP1, FBXL17, FBXW11, FBXW7, FMN1, FREM2, FRYL, FZR1, GALNTL6, GAN, GATA3, GDI2, GEN1, GFRA1, GIGYF1,
GLCCI1, GMDS, GNA12, GNAQ, GNAS, GPATCH2, GPBP1, GPC6, GPR107, GPR137C, GPRC5A, GREB1L, GSK3B, GTF2I, GTF2IRD1, GUSB, HACD2, HDGFL3, HECTD4, HERC1, HERC2, HIF1A, HMCES, HNRNPA2B1, HNRNPU,
HOMER2, HPS5, HS2ST1, HSH2D, HSP90AA1, HSP90B1, HUWE1, IFI27, IFI6, IFNAR1, IGF1R, IGFBP5, IMMP2L, INO80D, INPP4B, INSR, INVS, IQCN, IQGAP1, ITCH, ITGB1, ITPRID2, IVD, JAK1, JAK2,
JARID2, KANK2, KANSL1, KDM2A, KDM5B, KIF13A, KIF16B, KIF1B, KIF20B, KIF5B, KMT2A, KMT2C, KYNU, LARGE1, LARP1B, LCORL, LDLR, LDLRAD4, LIN7A, LPCAT1, LRBA, LRCH1, LRMDA, LRP1B, LTBP1,
LUC7L, LYPD6B, MACC1, MACROD2, MAGI3, MAN1A2, MAP3K1, MAP3K20, MAP3K9, MAP4, MAP7, MAPK9, MAST4, MASTL, MBTD1, MECP2, MED13L, MEF2A, METTL2A, MGP, MGRN1, MIDEAS, MLPH, MON2, MPP7,
MRPS11, MRTFA, MSI2, MTCL2, MTUS1, MUC16, MYH9, MYO5A, NAALADL2, NAV1, NBEA, NCOA6, NCOR1, NEDD4, NIN, NMD3, NPAS3, NPC1, NPTN, NR3C1, NR6A1, NRCAM, NRG3, NRIP1, NT5C2,
NUDCD3, NUMB, NUP153, NUP205, OCLN, OGA, OPA3, OPHN1, ORC5, OSBPL10, PABPC1, PACS1, PACSIN2, PALLD, PARD3, PARD3B, PARD6B, PARN, PATJ, PBX1, PBX3, PCM1, PCNT, PDCD11, PDE8A,
PDXDC1, PEAK1, PERP, PEX7, PIAS1, PIP4K2A, PKP4, PLCB1, PLCB4, PLEKHA6, PLEKHF2, PNKD, POLA1, POLR2A, POM121C, PPM1H, PPP1R12B, PPP3CA, PRDM4, PRKCA, PRKCE, PRKDC, PRKRIP1, PRPF6, PRRC2B,
PRRC2C, PSMB5, PTBP2, PTPN12, PTPN3, PTPRK, PUM2, RAB10, RAB14, RAB6A, RAB8A, RABEP1, RAD51B, RALGAPB, RALY, RANBP9, RAPGEF1, RASA2, RASAL2, RBFOX2, RBM33, RBM39, RC3H1, RCOR1, REST,
RMND1, RMND5B, RNASE1, RNASE3, RNGTT, RNPS1, ROCK1, RPL36A, RPL7L1, RPRD2, RPS6, RREB1, RSF1, RSRC1, RTF2, RUNX1, RXRA, SAMD4A, SASH1, SCAMP2, SCCPDH, SCMH1, SDK1, SEMA3C, SENP5,
SERINC5, SESTD1, SETD3, SF3B2, SFMBT2, SH3D19, SHANK2, SHTN1, SIK3, SIPA1L1, SKIC3, SLC19A1, SLC19A2, SLC25A21, SLC38A1, SLC39A6, SLMAP, SMARCC1, SMC4, SMC5, SNX6, SPIDR, SPTLC2, SPTSSB, SRRM2,
STAT1, STK24, STK38, SULF2, SUPT16H, SYAP1, SYCP2, SYNE2, SYT1, SYT12, SYTL2, TAC4, TACC1, TAF15, TAF3, TAMM41, TANC2, TATDN1, TAX1BP1, TBC1D2, TBC1D5, TBC1D9, TBL1X, TBL1XR1, TC2N,
TCF25, TCF7L2, TENM3, TGFB2, TGOLN2, THOC2, TLN2, TMBIM6, TMCC1, TMED10, TMED8, TMEM117, TMEM178B, TMEM41B, TMOD3, TOP2B, TOR1AIP2, TPD52, TPM3, TPM4, TPR, TPT1, TRA2A, TRAPPC9, TRERF1,
TRIM37, TRIO, TRIP12, TRPS1, TSC22D1, TSG101, TTLL10, TUFM, TXNIP, TYK2, UACA, UBAC2, UBAP2, UBE2B, UBE2J2, UBE3A, UBE3C, UBL3, UGDH, UTP20, UTRN, UVRAG, VAV3, VCL, VDAC2,
VKORC1L1, VPS54, VSIG10, WAC, WDHD1, WWOX, WWP1, WWP2, ZBTB35, ZBTB7A, ZC3H13, ZC3H14, ZFAND6, ZFHX3, ZFYVE28, ZHX3, ZIC1, ZMPSTE24, ZNF217, ZNF277, ZNF609, ZNF611, ZNF791, ZNRF3, ZSWIM5

Gene list: MCF7 INIPARIB 1ΜM 24H
